Organism: Mus musculus
Source: Enrichr library RNAseq Automatic GEO Signatures Mouse
Set type: genes differentially expressed between conditions of a GEO RNA-seq study

Up-regulated or higher (250):
Ptms, Gm45140, Slc43a1, Cnksr3, Polr1a, Atf1, Nos1ap, Gmpr2, Gm20716, Aldh7a1, Rnf41, Tfdp1, Impa2, Metap1, Pde3a, Ube2e2, 4930442H23Rik, Mcrip1, Wdr59, Pacsin2, Srgap3, Oma1, Dgkq, Rad21, Supt20,
Emc6, Zkscan1, Garre1, Rwdd2a, Gpatch11, Rpap3-ps2, Raph1, Pdcl3, Nckap1, Gm13288, Nfx1, Snrpd2, Srrt, Atp5mk, Slx4, Gm20422, Mink1, Ino80b, Actl6a, Gm4617, Smarcc2, Rmi2, Cdv3-ps, Evc2, Sema6b,
Zc3h7b, Rdx, H3c4, U2af2, Hirip3, Nhlrc3, Comt, Gm9974, Bmerb1, Errfi1, Gga2, Slc38a10, Dnttip2, Pla2g15, Npm3, Commd6, Map4k1, Snrnp70, Rrs1, Polr2j, Phf3, Kdm5c, Xkr6, Fbxw9, Peli2,
Socs7, Igip, Ptn, Abi2, Sugp2, Gvin2, Fbxo38, Eno1b, Tmem63b, Fbxo46, Plpbp, Arpc3, Prpf38b, Ddi2, FUT10, GM10964, GM13225, Clcn6, Ikzf4, Mcph1, LHFP, Ctsc, Cnot2, Aebp1, Mtmr9,
Samd10, Aebp2, Itpk1, Prkag2, Dcun1d2, Zfp979, Rhobtb3, Kdelr3, Tie1, RP23-385F3.1, Tmem131, Lrtm2, Zfp740, Apbb1, Krr1, Prmt1, Hnrnpa3, Snap23, Fbxo16, Yeats4, Tmem151b, Ipo4, Dennd2b, Sash1, Ar,
Slc7a8, Gm8797, Smarce1, Hdac9, Gnb4, Eif2s3x, Smagp, Emc8, Oxsr1, Smim15, Hnrnph1, Anpep, Tbccd1, Ciao2a, Gm3375, Cx3cl1, 6030458C11Rik, Ptges3, Zfp493, Tbxas1, Cherp, Lrrc9, Coro2b, Zfp598, Nfxl1,
Mobp, Slc26a11, GM15662, Ift20, Azgp1, Them4, Etfbkmt, Cep112, Ramac, Zkscan8, Gm8991, Rnasel, Zfp677, Bag2, Rin2, Trap1, Apobec3, Grip2, Man1b1, Pik3r2, Dennd5b, Gm9800, Pard6b, Fam3c, Dhrs3,
Twnk, Ranbp17, Gm20878, Tek, Raly, Gm16503, Wdr24, Ctsw, Zfp324, Ccdc107, Gm9320, Tbk1, Gas2l3, Spg11, Sco2, Thap2, Pbdc1, Prelid3b, Loxl3, Pdp2, Mettl8, Eya3, Ankrd40, Smc2, Myo10,
Slfnl1, Pdpr, Rusc1, Ifrd2, Serhl, Spdl1, Itpr2, Gan, Unc80, Hspa9, Fanci, AI182371, Taf5l, Gpr173, Ube2t, Dph3, Gm21411, Csde1, Wdr7, Tbl1xr1, Hoxb6, Naif1, Tmod1, Cnot1, Trim56,
Tmem167b, Gatc, Fyttd1, Ssb, Cd2ap, Fggy, Hoxb5, Gm11881, Dis3l, Gdf11, Morf4l2, Spc25, Ckap5, Apeh, Ncr3-ps, Luc7l2, Isy1, B3gnt7, Bbof1, Zc3h13, Ufd1, Lars2, Scai, Myo5c, Fastkd5

Down-regulated or lower (250):
0610009L18Rik 2210408I21Rik 4930438A08Rik 5830454E08Rik Acat3 Acod1 Acp5 Adat3 Adck2 Adgrl3 Adhfe1 Akirin1-ps Aldh3b1 Alox5 Angptl3 Ankrd9 Aox4 Apobec2 Arg2 Asns Atp6-ps Atp8b2 BC034090 Bhmt Brd8dc
C1qtnf12 Camk2b Capn12 Card11 Ccl4 Ccnyl1 Ccs Ccsap Cd14 Cd1d2 Cd53 Cdr2l Cdyl2 Cebpd Cela1 Cfap184 Cfap57 Ciart Cilp2 Cnot7 Col18a1 Cox7a1 Cpne9 Cpxm1 Csf1
Cyp2b19 D830039M14Rik Dgat1 Dnaaf8 Dram1 Dynlt1-ps1 Ears2 Egr3 Epdr1 Ephb6 Ethe1 Fabp3 Fcer1g Fgf2 Fhdc1 Fhip1b Flywch2 Fosl2 Frat1 Gapdh-ps16 Gcnt4 Glrp1 Gm10123 Gm10600 Gm11693
Gm12276 Gm12661 Gm12870 Gm12903 Gm13033 Gm13207 Gm13378 Gm13511 Gm14335 Gm14373 Gm14917 Gm15154 Gm15530 Gm16166 Gm17022 Gm17235 Gm18537 Gm19125 Gm20302 GM20388 Gm20517 Gm21981 Gm27014 Gm28035 Gm42878
Gm5127 Gm6293 Gm7039 Gm7496 Gm7536 Gm7809 Gm8185 Gm8203 Gm8744 Gpr141 Gpr84 Gtpbp3 H2bc26 H4c17 Hdhd3 Hipk4 Hmgb1-ps8 Hmox1 Hoxb8 Hsd17b7 Hspe1-ps3 Ifi206 Ifit1bl1 Igsf8 Il31ra
Inpp5j Jph1 Kctd13 Kdm4d Klhl30 Klrb1f Lag3 Ldlrad4 Leprot Lrg1 Lrit2 Ly6a2 Map1lc3a Mapk11 Mcpt8 Mfrp Mocos Mpnd Mrpl46 Mutyh Myh7b Nhsl2 Nlrc3 Nlrp3 Npnt
Nrg4 Nt5dc2 Nt5m Nudt22 Optc Osgin1 Osm Otogl P2rx5 Padi4 Panx2 Pard6a Pbxip1 Pcdhga10 Pcsk9 Pcx Pde8a Pex16 Phactr3 Pik3cd Pin4 Pink1 Plxna3 Pop7 Prelid3a
Proz Prr15l Psmb5 Ptges3-ps Pgf Ptprf Ptrh1 Purg Rab11fip4 Rab43 Rab6b Rbpj-ps3 Retsat Rgcc Rhpn1 Riox2 Rlig1 Rnf38 Rom1 RP23-328F3.4 Rph3al Rps27-ps1 Sema4a Septin5 Shisa8
Shtn1 Siglece Sirt7 Slc16a11 Slc22a15 Slc25a44 Slc30a8 Slc35e1 Slc38a8 Slc39a4 Slc4a1ap Slc9a1 Smtnl1 Snx12 Spef2 Spns1 Sptbn4 Sptbn5 St6galnac4 St8sia2 St8sia6 Stap2 Stpg4 Tatdn3 Tbc1d17
Tbc1d30 Tex52 Thbd Thumpd2 Tlr7 Tmem106a Tmem120b Tmem141 Tnfsf12 Tox4 Tpgs1 Tpm3-rs7 Trav13-5 Trem2 Treml4 Trim35 Trim71 Tuft1 Ube2f Wdr83os Wfikkn1 Wnt11 Zfp28 Zfp703 Zfp938

Gene set: Set Elucidating 1A Pi3K GSE161375 1
Study: GSE161375
